Organism: Homo sapiens
Source: DSigDB
Evidence: expression signature from Connectivity Map microarrays

Up in MCF7 cells (1):
- CYP1B1 (cytochrome P450 family 1 subfamily B member 1)

Compound: acemetacin
